Organism: Homo sapiens
Source: Harmonizome dataset LINCS L1000 CMAP Signatures of Differentially Expressed Genes for Small Molecules
Set type: small molecule perturbation
Association: gene-small molecule associations by differential expression of gene following small molecule perturbation
Measurement: gene expression by L1000 assay

Increased expression (37):
- PRAF2 (PRA1 domain family member 2)
- MFHAS1 (multifunctional ROCO family signaling regulator 1)
- LGALS8 (galectin 8)
- ATP6V0E2 (ATPase H+ transporting V0 subunit e2)
- STEAP1 (STEAP family member 1)
- XIST (X inactive specific transcript)
- ALDH1A2 (aldehyde dehydrogenase 1 family member A2)
- GCNT1 (glucosaminyl (N-acetyl) transferase 1)
- HLA-DPB1 (major histocompatibility complex, class II, DP beta 1)
- SPON2 (spondin 2)
- RARRES1 (retinoic acid receptor responder 1)
- CD44 (CD44 molecule (IN blood group))
- UCHL1 (ubiquitin C-terminal hydrolase L1)
- SELENBP1 (selenium binding protein 1)
- IMPA2 (inositol monophosphatase 2)
- BCL6 (BCL6 transcription repressor)
- PLAC8 (placenta associated 8)
- CLU (clusterin)
- NTS (neurotensin)
- TSPAN6 (tetraspanin 6)
- GATA3 (GATA binding protein 3)
- EML3 (EMAP like 3)
- CHI3L1 (chitinase 3 like 1)
- RUBCNL (rubicon like autophagy enhancer)
- CLNS1A (chloride nucleotide-sensitive channel 1A)
- MMP7 (matrix metallopeptidase 7)
- LPAR1 (lysophosphatidic acid receptor 1)
- SLC11A2 (solute carrier family 11 member 2)
- BECN1 (beclin 1)
- ADRB2 (adrenoceptor beta 2)
- TPD52L1 (TPD52 like 1)
- TIMM22 (translocase of inner mitochondrial membrane 22)
- PAK1 (p21 (RAC1) activated kinase 1)
- 1060P11.3
- CXCL5 (C-X-C motif chemokine ligand 5)
- SERPINB3 (serpin family B member 3)
- APOD (apolipoprotein D)

Decreased expression (41):
- SPON1 (spondin 1)
- DKK3 (dickkopf Wnt signaling pathway inhibitor 3)
- ADA2 (adenosine deaminase 2)
- RPL27A (ribosomal protein L27a)
- RPS4Y1 (ribosomal protein S4 Y-linked 1)
- CCNE2 (cyclin E2)
- SGCB (sarcoglycan beta)
- IGKV1-5 (immunoglobulin kappa variable 1-5)
- LGR4 (leucine rich repeat containing G protein-coupled receptor 4)
- EPCAM (epithelial cell adhesion molecule)
- HERC5 (HECT and RLD domain containing E3 ubiquitin protein ligase 5)
- GPX3 (glutathione peroxidase 3)
- FN1 (fibronectin 1)
- TSPAN4 (tetraspanin 4)
- IFI44L (interferon induced protein 44 like)
- CADM1 (cell adhesion molecule 1)
- MFAP5 (microfibril associated protein 5)
- IGKV4-1 (immunoglobulin kappa variable 4-1)
- ACP5 (acid phosphatase 5, tartrate resistant)
- RPS11 (ribosomal protein S11)
- THBS1 (thrombospondin 1)
- IFI27 (interferon alpha inducible protein 27)
- MX1 (MX dynamin like GTPase 1)
- DDX3Y (DEAD-box helicase 3 Y-linked)
- CPE (carboxypeptidase E)
- CRK (CRK proto-oncogene, adaptor protein)
- ISG15 (ISG15 ubiquitin like modifier)
- MEF2C (myocyte enhancer factor 2C)
- ZNF91 (zinc finger protein 91)
- REEP5 (receptor accessory protein 5)
- CD24 (CD24 molecule)
- PELI1 (pellino E3 ubiquitin protein ligase 1)
- LGALS3BP (galectin 3 binding protein)
- STK10 (serine/threonine kinase 10)
- PSMB8 (proteasome 20S subunit beta 8)
- PRG2 (proteoglycan 2, pro eosinophil major basic protein)
- ADIRF (adipogenesis regulatory factor)
- DHRS2 (dehydrogenase/reductase 2)
- CDH11 (cadherin 11)
- DSG2 (desmoglein 2)
- CLC (Charcot-Leyden crystal galectin)

Gene list: BRD-K56751279_Y-39983_HT29_24_h_1.11_um
